# CPC012 HA1E 6H-BRD-K72238567-10.0

Organism: Homo sapiens
Source: Enrichr library LINCS L1000 Chem Pert
Set type: genes differentially expressed after treatment with a drug or compound
Resource: https://clue.io/

Up-regulated or higher (111):
- APOBEC3A (apolipoprotein B mRNA editing enzyme catalytic subunit 3A)
- PLA2G2E (phospholipase A2 group IIE)
- PMEPA1 (prostate transmembrane protein, androgen induced 1)
- SEC63 (SEC63 protein translocation regulator)
- TLE4 (TLE family member 4, transcriptional corepressor)
- PATJ (PATJ crumbs cell polarity complex component)
- LOC145678
- AP1S1 (adaptor related protein complex 1 subunit sigma 1)
- PIGF (phosphatidylinositol glycan anchor biosynthesis class F)
- HUS1 (HUS1 checkpoint clamp component)
- TG (thyroglobulin)
- KBTBD11 (kelch repeat and BTB domain containing 11)
- ITPK1 (inositol-tetrakisphosphate 1-kinase)
- CIB2 (calcium and integrin binding family member 2)
- CXCR4 (C-X-C motif chemokine receptor 4)
- YRDC (yrdC N6-threonylcarbamoyltransferase domain containing)
- MACO1 (macoilin 1)
- NR4A3 (nuclear receptor subfamily 4 group A member 3)
- IL17RC (interleukin 17 receptor C)
- CCND2 (cyclin D2)
- TBC1D1 (TBC1 domain family member 1)
- WSB2 (WD repeat and SOCS box containing 2)
- OSBPL7 (oxysterol binding protein like 7)
- CEP76 (centrosomal protein 76)
- INPP5B (inositol polyphosphate-5-phosphatase B)
- RREB1 (ras responsive element binding protein 1)
- AFF1 (ALF transcription elongation factor 1)
- REEP4 (receptor accessory protein 4)
- TCP11L1 (t-complex 11 like 1)
- AAGAB (alpha and gamma adaptin binding protein)
- TCP10L (t-complex 10 like)
- DCAF11 (DDB1 and CUL4 associated factor 11)
- CXCL2 (C-X-C motif chemokine ligand 2)
- ITGA7 (integrin subunit alpha 7)
- UCP3 (uncoupling protein 3)
- SFRP1 (secreted frizzled related protein 1)
- ATP6V0A1 (ATPase H+ transporting V0 subunit a1)
- CAST (calpastatin)
- KAZALD1 (Kazal type serine peptidase inhibitor domain 1)
- WFDC8 (WAP four-disulfide core domain 8)
- HUNK (hormonally up-regulated Neu-associated kinase)
- INTS9 (integrator complex subunit 9)
- KIF22 (kinesin family member 22)
- BTF3P11 (basic transcription factor 3 pseudogene 11)
- HACL2 (2-hydroxyacyl-CoA lyase 2)
- KCNJ12 (potassium inwardly rectifying channel subfamily J member 12)
- MLN (motilin)
- ZNF821 (zinc finger protein 821)
- SULT1E1 (sulfotransferase family 1E member 1)
- IQCH (IQ motif containing H)
- ZNF83 (zinc finger protein 83)
- IRF5 (interferon regulatory factor 5)
- WNT7A (Wnt family member 7A)
- DEFB1 (defensin beta 1)
- IGHM (immunoglobulin heavy constant mu)
- RPA1 (replication protein A1)
- WASHC3 (WASH complex subunit 3)
- NPAS2 (neuronal PAS domain protein 2)
- BCL6 (BCL6 transcription repressor)
- MAPRE3 (microtubule associated protein RP/EB family member 3)
- INO80B (INO80 complex subunit B)
- NRP1 (neuropilin 1)
- NEU2 (neuraminidase 2)
- IL16 (interleukin 16)
- PRAMEF11 (PRAME family member 11)
- CSF2RA (colony stimulating factor 2 receptor subunit alpha)
- DTNA (dystrobrevin alpha)
- NPEPL1 (aminopeptidase like 1)
- RASGRP2 (RAS guanyl releasing protein 2)
- HTR3A (5-hydroxytryptamine receptor 3A)
- IPPK (inositol-pentakisphosphate 2-kinase)
- MAB21L1 (mab-21 like 1)
- FASTKD5 (FASTK mitochondrial RNA regulator 5)
- INF2 (inverted formin 2)
- RBM42 (RNA binding motif protein 42)
- NPHS1 (NPHS1 adhesion molecule, nephrin)
- PSMD10 (proteasome 26S subunit, non-ATPase 10)
- PPP1CA (protein phosphatase 1 catalytic subunit alpha)
- LASP1 (LIM and SH3 protein 1)
- NEUROD6 (neuronal differentiation 6)
- XK (X-linked Kx blood group antigen, Kell and VPS13A binding protein)
- NSUN6 (NOP2/Sun RNA methyltransferase 6)
- LOC100508797
- EI24 (EI24 autophagy associated transmembrane protein)
- GABPB1 (GA binding protein transcription factor subunit beta 1)
- OGT (O-linked N-acetylglucosamine (GlcNAc) transferase)
- PHC1 (polyhomeotic homolog 1)
- LIMCH1 (LIM and calponin homology domains 1)
- HMGA2 (high mobility group AT-hook 2)
- ZBTB24 (zinc finger and BTB domain containing 24)
- ALG8 (ALG8 alpha-1,3-glucosyltransferase)
- NASP (nuclear autoantigenic sperm protein)
- NUBP2 (NUBP iron-sulfur cluster assembly factor 2, cytosolic)
- CYP1A2 (cytochrome P450 family 1 subfamily A member 2)
- MPZL1 (myelin protein zero like 1)
- ZFAND5 (zinc finger AN1-type containing 5)
- KLHL27 (kelch like family member 27)
- GFUS (GDP-L-fucose synthase)
- NR0B2 (nuclear receptor subfamily 0 group B member 2)
- HAVCR1 (hepatitis A virus cellular receptor 1)
- TAX1BP1 (Tax1 binding protein 1)
- TM9SF1 (transmembrane 9 superfamily member 1)
- P2RY2 (purinergic receptor P2Y2)
- DNMT1 (DNA methyltransferase 1)
- PTPRC (protein tyrosine phosphatase receptor type C)
- BIN3 (bridging integrator 3)
- TAF6 (TATA-box binding protein associated factor 6)
- NRIP3 (nuclear receptor interacting protein 3)
- TAPBPL (TAP binding protein like)
- KLHL9 (kelch like family member 9)
- AHCYL2 (adenosylhomocysteinase like 2)

Down-regulated or lower (142):
ABCA5, ABLIM1, ADAM11, ADCY2, ADH7, ADPRH, AICDA, AIMP2, AMDHD2, ANGPTL2, APEH, APOC4, AQP1, AQP4, ARHGAP25, ARID5B, ARL4D, ARRB2, ASGR2, ASH1L, ASIC2, ASMT, ATP2C1, ATXN7L1, BABAM2,
BBS4, BCLAF1, BCR, BHMT2, BLOC1S1, BMP15, BMP7, BNIP3L, BRCA2, BTC, C11orf71, C6orf62, C9, CALM1, CARMIL1, CCDC59, CCHCR1, CCL5, CCN2, CCNH, CCR9, CD4, CD6, CD86, CDC25B,
CDC42BPA, CDH15, CEP83, CEP85, CHD7, CIAO3, COPS3, CPS1, CREBBP, CREBZF, CREM, CRYZ, CSH1, CSN3, CSPG4, CSTF1, CTNND1, CTRL, CYP19A1, CYP1A1, CYP2A7, CYTL1, DDR1, DDX3X, DEPDC1,
DHTKD1, DHX34, DLK2, DNAI2, DNAJC16, DNM1, DSG2, DUS1L, DYRK1B, EED, EGFR, EIF2D, EML3, ESRRA, ESS2, FAM149B1, FBXL12, FBXO38, FDFT1, FDPS, FLOT1, FPGS, FXR1, GAPDH, GATA3,
GLP2R, GTF2E2, GYG2, GYPA, H4C4, HADHB, HCG4, HDGFL3, HEMK1, ILK, JADE2, KIF14, LIPA, LSM14A, LYRM1, MAPKAPK2, MELK, MIR9-1HG, NR1I2, NUS1P3, OXA1L, PCM1, PHKG2, PPIL2, PRCP,
PRKAR1A, PRKAR1B, PSMD9, QTGAL, RAB27A, RECK, REX1BD, RNMT, SH3BP5, SMNDC1, SORBS3, SPR, TP53BP1, TWF2, YJU2, ZBTB3, ZNF586
